C1GALT1C1
Homo sapiens, Harmonizome dataset LINCS L1000 CMAP CRISPR Knockout Consensus Signatures

C1GALT1-specific chaperone 1. This gene encodes a type II transmembrane protein that is similar to the core 1 beta1,3-galactosyltransferase 1, which catalyzes the synthesis of the core-1 structure, also known as Thomsen-Friedenreich antigen, on O-linked glycans. This gene product lacks the galactosyltransferase activity itself, but instead acts as a molecular chaperone required for the folding, stability and full activity of the core 1 beta1,3-galactosyltransferase 1. Mutations in this gene have been associated with Tn syndrome. Alternatively spliced transcript variants encoding the same protein have been identified. [provided by RefSeq, Dec 2009] (NCBI Entrez Gene Database, 29071)

Link: https://ncbi.nlm.nih.gov/gene/29071
Set type: gene perturbation
Association: gene-gene associations by differential expression of gene A following perturbation of gene B
Measurement: gene expression by L1000 assay

Increased expression (249):
NEBL, BHLHE41, FIS1, S100A7, CEACAM6, ACTA2, XPO7, FABP7, ADO, ALCAM, NRN1, SLC1A1, CXCL12, CSRP2, PI3, S100P, SSBP2, AUTS2, CLDN8, S100A9, KRT7, LAMP3, LTF, SLPI, PHLDA1,
CSTA, KYNU, MAGEA3, XIC, RCAN1, FXYD3, SPRR3, ETHE1, NTRK2, SPARC, GPM6B, S100A8, PDE4B, GPRC5A, DEFB1, TRIM29, RPS6KA2, BIRC3, CYP4B1, EGR2, HMGCS2, SLC4A4, TSPAN8, MSMO1, ZFP36L2,
SPOCK2, IL2RG, CSGALNACT1, HMGCS1, AQP3, EIF5, IMPDH2, FABP5, ALDH5A1, ERAP2, ATF3, IFRD2, EPRS1, PADI2, SLC5A6, MAL, RFTN1, FAM107A, ADD3, CD59, PCDH9, TYRP1, ACOT7, TNFAIP3, ROBO1,
DAXX, PEBP1, UGT2B28, DNTT, COG7, ID3, LRRN3, HSP90AA1, ESRP1, CLCA2, RSL1D1, TARBP1, IRS2, HTRA1, TACSTD2, FAIM, CCL22, RRAGD, DAZAP2, FOXG1, AZIN1, PALLD, MMP3, CEACAM5, GSTZ1,
LMCD1, GGH, MUC5AC, GREM1, CEMIP, PGD, AKAP12, CD52, SCEL, TARP, UQCRC1, FGFR3, ALDH3B1, ICAM3, CRELD2, SYT1, APOLD1, SERINC5, MBOAT2, ZNHIT1, MME, ANXA1, MRPS16, SERINC3, CLEC11A,
CH25H, LDB2, ADH5, ACAA1, PON2, SET, FERMT1, SORL1, GPNMB, THBS2, TWIST1, SGCE, SERPINB5, KRT5, SEMA5A, LY6D, ABHD5, POPDC3, SPRR1B, CNTN1, AK5, EIF3D, ZNF365, FAR2, DDX11,
RFNG, ALAD, HMGA1, AQP9, GSTP1, BAALC, SMCO4, NUDT9, DNAJC6, SPRR2B, KIF5C, FGF1, CD9, LAMC2, ERGIC3, ACP5, AHCY, CEP15, PCTP, NCF2, SLC12A2, SLC35A3, PBX3, BAMBI, FOXC1,
GLUL, MARCKS, IGLL1, ANXA3, TM4SF1, ANO10, ATOX1, CCL18, TADA2A, MT1X, RASSF2, NMRK1, CALB1, VDAC2, PLAUR, RFC2, ZNF395, NPIPB3, JPT1, MYO1B, SMAGP, PTHLH, PTPRZ1, KRT15, DRC9,
STEAP1, UMOD, MRPS18B, F3, LTBP2, PRKCA, HOPX, ZNF652, KLK10, PAN2, ACP1, NFATC3, EMP2, GNAI1, DALRD3, C5AR1, SORBS3, MAB21L2, MEPCE, XRCC5, TFRC, KRT6A, MCL1, REEP5, LRRFIP1,
ID4, FGF13, PAH, LAGE3, ELL2, GPSM2, CHI3L2, ANXA11, SMYD2, SIRPA, ELF5, ID1, LEFTY1, CBR3, CSE1L, MST1R, GSPT2, COPZ2, BCL3, NAGK, TP53I3, GNL3, FEZ1, BID

Decreased expression (249):
HS2ST1, LSM5, PHACTR2, S100A4, ESR1, PLA2G2A, TMEM158, TGFBR3, HSPB1, AMIGO2, CPB1, SPON2, PTP4A3, CKM, CXCL11, HOXB2, DES, OSBPL10, SERPINF1, GNA11, RTN2, PMP22, TGFB1, TNNT1, TSPAN12,
PTK2, MBOAT7, CHKB, EXT1, SCGB2A1, TXNIP, PLAT, PCP4, TXLNA, DNAJA3, LAMB1, ISYNA1, IDO1, REG1A, EEF1A2, CREB1, MSX1, KANK1, SPRY1, TIMM22, SLC75A1, NXN, SDF4, ABCB6, GPX3,
AKAP7, IGFBP2, BST2, HERPUD1, TM7SF2, AKR7A2, HOXB6, KCTD14, LGALS8, SUB1, ADAM9, MEST, MATN2, EMX2, ACTC1, RCAN2, MAP7, CGA, GSTM3, PDGFD, NOTCH2, BTBD3, ACSL5, EML3, FOXF1,
PLOD2, OGDH, UCP2, PLD3, TNFRSF25, PLIN1, MYH2, LDOC1, GATA6, ACADVL, MB, REG1B, PPP1R1A, PTGER3, TSPAN13, LIMS1, DEGS1, LY6E, PTGS2, KLHL41, ENPEP, PTGIS, CTH, PFKM, SLC38A1,
REG3A, WSB1, H1-2, PDLIM7, P3H2, TBL1X, WT1, DKFZP586I1420, PPP1R17, PROCR, CCN3, ITGA7, TLE2, REV1, SLC3A1, NID1, ELOVL5, CFD, RBPMS, ADIPOQ, RXRA, PDLIM3, RPS4Y1, PAFAH1B1, ADGRG6,
HAUS3, ADGRF5, LGR4, SLC4A2, CXCL9, AKAP8L, TFF3, SMTN, CITED2, UGT2A3, CEBPA, ARG2, CIDEC, IL10RA, RAPSN, PLAAT3, CRLF1, TMEM165, SDC3, SCGN, TTN, FZD2, CTBP1, CPM, CD320,
DEFA5, MYOT, SLC20A1, NPTN, TNNI2, SLC25A24, HLA-C, SELENOF, BSG, EPPK1, SLC29A1, MAPK9, PLIN2, MARCHF3, HSPB8, CILP, RNASE1, LYZ, SPINK4, PPP1CC, GPR88, CD36, CTSH, CYP11A1, PYGM,
SCAF4, P2RY14, DNMT1, KLC2, SAFB2, ACTA1, MYL1, CHST2, NBPF10, CXCL10, RBM38, APOB, MYL2, BCHE, LRP8, CA3, TMEM126B, PDPK1, NVL, MBL2, THAP12, IMPA2, GRAMD4, KANK2, NEUROD1,
CAPN15, CDK8, NIPSNAP2, FSTL1, ADCY9, CALB2, NPTX2, RERE, BIN1, TENT4A, SERPINB8, TMED5, SERPING1, ACTR3, P4HB, NOTCH2NLA, PCLAF, INPP5A, CLASP1, CCDC86, SLC25A4, CD46, ALDH3A2, EZH2, FADS3,
CCNE1, USP3, HSPA13, DDX6, SLIT2, OSR2, B3GAT3, CXCL14, PFN2, RNF115, MYBPC2, CAMK1, MRPS30, TGFBI, AXL, TMEM259, EPB41L3, FBXL5, SNX10, AGT, BNIP3, TSPYL2, RAP1GAP, ACSL4
